Gene set: CPC002 HA1E 6H-vincristine sulfate-10.0
Species: Homo sapiens
Database: Enrichr library LINCS L1000 Chem Pert
Set type: genes differentially expressed after treatment with a drug or compound
Resource: https://clue.io/

Up-regulated or higher (82):
- ADAM17 (ADAM metallopeptidase domain 17)
- ADCY2 (adenylate cyclase 2)
- AGK (acylglycerol kinase)
- AKR1B1 (aldo-keto reductase family 1 member B)
- ARHGAP19 (Rho GTPase activating protein 19)
- ARHGAP22 (Rho GTPase activating protein 22)
- ARHGAP28 (Rho GTPase activating protein 28)
- ASAH1 (N-acylsphingosine amidohydrolase 1)
- ASGR2 (asialoglycoprotein receptor 2)
- ASIC2 (acid sensing ion channel subunit 2)
- ASPH (aspartate beta-hydroxylase)
- ATG9A (autophagy related 9A)
- ATP11A (ATPase phospholipid transporting 11A)
- ATP5F1D (ATP synthase F1 subunit delta)
- BAIAP2 (BAR/IMD domain containing adaptor protein 2)
- BET1 (Bet1 golgi vesicular membrane trafficking protein)
- BMP7 (bone morphogenetic protein 7)
- BRD3OS (BRD3 opposite strand)
- BRD4 (bromodomain containing 4)
- C5 (complement C5)
- CACNG4 (calcium voltage-gated channel auxiliary subunit gamma 4)
- CACNG5 (calcium voltage-gated channel auxiliary subunit gamma 5)
- CARMIL1 (capping protein regulator and myosin 1 linker 1)
- CASP6 (caspase 6)
- CCDC144A (coiled-coil domain containing 144A)
- CCDC25 (coiled-coil domain containing 25)
- CCL5 (C-C motif chemokine ligand 5)
- CCR9 (C-C motif chemokine receptor 9)
- CD244 (CD244 molecule)
- CDC40 (cell division cycle 40)
- CDH6 (cadherin 6)
- CENPS (centromere protein S)
- CEP135 (centrosomal protein 135)
- CEP83 (centrosomal protein 83)
- CEP85 (centrosomal protein 85)
- CGGBP1 (CGG triplet repeat binding protein 1)
- CHD5 (chromodomain helicase DNA binding protein 5)
- CHMP1B (charged multivesicular body protein 1B)
- CHRNG (cholinergic receptor nicotinic gamma subunit)
- CLDN7 (claudin 7)
- CLGN (calmegin)
- CNPY2 (canopy FGF signaling regulator 2)
- CREB3L1 (cAMP responsive element binding protein 3 like 1)
- CXCR6 (C-X-C motif chemokine receptor 6)
- DHRS7 (dehydrogenase/reductase 7)
- DICER1 (dicer 1, ribonuclease III)
- DNAJC4 (DnaJ heat shock protein family (Hsp40) member C4)
- DPYSL3 (dihydropyrimidinase like 3)
- EHMT1 (euchromatic histone lysine methyltransferase 1)
- EIF2S2 (eukaryotic translation initiation factor 2 subunit beta)
- ESR1 (estrogen receptor 1)
- FTSJ1 (FtsJ RNA 2'-O-methyltransferase 1)
- GNAT1 (G protein subunit alpha transducin 1)
- GNL3L (G protein nucleolar 3 like)
- HNRNPAB (heterogeneous nuclear ribonucleoprotein A/B)
- HTRA1 (HtrA serine peptidase 1)
- JPT2 (Jupiter microtubule associated homolog 2)
- KCNJ3 (potassium inwardly rectifying channel subfamily J member 3)
- KCTD5 (potassium channel tetramerization domain containing 5)
- KIAA0485
- KLF9 (KLF transcription factor 9)
- LSM14A (LSM14A mRNA processing body assembly factor)
- MCM3 (minichromosome maintenance complex component 3)
- MTCL1 (microtubule crosslinking factor 1)
- NOL3 (nucleolar protein 3)
- NOSIP (nitric oxide synthase interacting protein)
- NPAS2 (neuronal PAS domain protein 2)
- NTRK2 (neurotrophic receptor tyrosine kinase 2)
- NUP62 (nucleoporin 62)
- PKP3 (plakophilin 3)
- RAD51C (RAD51 paralog C)
- RAP1GAP (RAP1 GTPase activating protein)
- RASGRF1 (Ras protein specific guanine nucleotide releasing factor 1)
- RGS2 (regulator of G protein signaling 2)
- SH3BP5 (SH3 domain binding protein 5)
- SMNDC1 (survival motor neuron domain containing 1)
- SPACA9 (sperm acrosome associated 9)
- SPEN (spen family transcriptional repressor)
- SYK (spleen associated tyrosine kinase)
- TBC1D1 (TBC1 domain family member 1)
- TSKU (tsukushi, small leucine rich proteoglycan)
- XBP1 (X-box binding protein 1)

Down-regulated or lower (75):
- CYSLTR2 (cysteinyl leukotriene receptor 2)
- IFI44L (interferon induced protein 44 like)
- BABAM2 (BRISC and BRCA1 A complex member 2)
- CNOT8 (CCR4-NOT transcription complex subunit 8)
- CCHCR1 (coiled-coil alpha-helical rod protein 1)
- IGHM (immunoglobulin heavy constant mu)
- GPATCH8 (G-patch domain containing 8)
- AMN (amnion associated transmembrane protein)
- PRR14 (proline rich 14)
- ABCE1 (ATP binding cassette subfamily E member 1)
- HUS1 (HUS1 checkpoint clamp component)
- FOXM1 (forkhead box M1)
- APOE (apolipoprotein E)
- TP53BP1 (tumor protein p53 binding protein 1)
- DDX19A (DEAD-box helicase 19A)
- KAT7 (lysine acetyltransferase 7)
- WNT6 (Wnt family member 6)
- GATA3 (GATA binding protein 3)
- PTK2B (protein tyrosine kinase 2 beta)
- AGER (advanced glycosylation end-product specific receptor)
- ALDH9A1 (aldehyde dehydrogenase 9 family member A1)
- NOC2L (NOC2 like nucleolar associated transcriptional repressor)
- DYRK2 (dual specificity tyrosine phosphorylation regulated kinase 2)
- CCNC (cyclin C)
- ZNHIT2 (zinc finger HIT-type containing 2)
- DYNLT3 (dynein light chain Tctex-type 3)
- OXA1L (OXA1L mitochondrial inner membrane insertase)
- ZNHIT6 (zinc finger HIT-type containing 6)
- CNOT3 (CCR4-NOT transcription complex subunit 3)
- KCNJ12 (potassium inwardly rectifying channel subfamily J member 12)
- PTPRF (protein tyrosine phosphatase receptor type F)
- DGCR8 (DGCR8 microprocessor complex subunit)
- SPAG7 (sperm associated antigen 7)
- COPS8 (COP9 signalosome subunit 8)
- FGFR2 (fibroblast growth factor receptor 2)
- EPS8 (EGFR pathway substrate 8, signaling adaptor)
- CHML (CHM like Rab escort protein)
- IL16 (interleukin 16)
- RECK (reversion inducing cysteine rich protein with kazal motifs)
- ACOX1 (acyl-CoA oxidase 1)
- ASB6 (ankyrin repeat and SOCS box containing 6)
- NUS1P3 (NUS1 pseudogene 3)
- ADCK2 (aarF domain containing kinase 2)
- HUNK (hormonally up-regulated Neu-associated kinase)
- BCLAF1 (BCL2 associated transcription factor 1)
- PPP1R15A (protein phosphatase 1 regulatory subunit 15A)
- CALM1 (calmodulin 1)
- NR4A3 (nuclear receptor subfamily 4 group A member 3)
- DNAH6 (dynein axonemal heavy chain 6)
- MAPKAPK2 (MAPK activated protein kinase 2)
- ZNF79 (zinc finger protein 79)
- FAM234B (family with sequence similarity 234 member B)
- CTSD (cathepsin D)
- RPAP1 (RNA polymerase II associated protein 1)
- TG (thyroglobulin)
- CEP104 (centrosomal protein 104)
- TDRD3 (tudor domain containing 3)
- PRLH (prolactin releasing hormone)
- DNAJC9 (DnaJ heat shock protein family (Hsp40) member C9)
- GTF2E2 (general transcription factor IIE subunit 2)
- CLEC1B (C-type lectin domain family 1 member B)
- GGTLC1 (gamma-glutamyltransferase light chain 1)
- CCDC91 (coiled-coil domain containing 91)
- AKR1C1 (aldo-keto reductase family 1 member C1)
- ITGB5 (integrin subunit beta 5)
- ZMIZ1 (zinc finger MIZ-type containing 1)
- GART (phosphoribosylglycinamide formyltransferase, phosphoribosylglycinamide synthetase, phosphoribosylaminoimidazole synthetase)
- ZNF783 (zinc finger protein 783)
- ALDOA (aldolase, fructose-bisphosphate A)
- NPR2 (natriuretic peptide receptor 2)
- DDR2 (discoidin domain receptor tyrosine kinase 2)
- PPP2R5C (protein phosphatase 2 regulatory subunit B'gamma)
- SNAP25 (synaptosome associated protein 25)
- ANGEL2 (angel homolog 2)
- DDX3X (DEAD-box helicase 3 X-linked)
